# Mirodenafil

Organism: Homo sapiens
Source: Enrichr library LINCS L1000 Chem Pert Consensus Sigs
Set type: genes differentially expressed after treatment with a drug or compound
Resource: https://maayanlab.cloud/sigcom-lincs/#/Download

Up-regulated or higher (248):
ABAT, ABCC5, ACTN1, ADAM9, ADAMDEC1, ADI1, AK4, AKR7A2, AKR7A3, ALDH1A1, ALDH2, ANO10, AP2M1, APOBEC3B, ARHGEF6, ASCL1, ASPH, ATP10A, ATP13A3, ATP6V0E2, ATP6V1A, BAALC, BEX4, BHLHE41, BMI1,
C1R, C1RL, C1S, CAPG, CAPZA2, CASP3, CCDC85B, CCL8, CCND2, CCP110, CD164, CD44, CD59, CD82, CDC50A, CDK1, CDK2AP1, CDKN2C, CEBPD, CEMIP, CENPU, CHI3L1, CHI3L2, CLDN4, CNN3,
COL11A1, COL15A1, COL8A1, COL9A2, COMP, CORO1B, COTL1, CREB1, CRISP3, CRLF1, CSGALNACT1, CTSB, CTSS, CXCL10, CXCL11, CXCL13, CXCL9, CYBRD1, CYFIP1, CYP1B1, DCN, DEPP1, DNAJC9, DUOX2, E2F2,
EFEMP1, EFHC1, ELOVL5, ETNK1, EYA2, FABP7, FADS1, FBLN5, FEN1, FGL2, FOLR1, FTH1, GABRP, GAS1, GBP1, GCHFR, GCNT1, GFI1B, GLS, GNA11, GOLT1B, GPNMB, GPX1, GRAMD2B, GTPBP8,
IDO1, IFRD2, IFT81, IGFBP5, IKBKE, IL17RC, INPP4B, INTS13, ITGBL1, KIF1B, KRT15, KRT7, LAP3, LAPTM4B, LGALS2, LGR5, LIMA1, LITAF, LOX, LRBA, LRIG1, LRRC15, LTBP2, LTF, LUM,
LY96, MAD2L1, MAMLD1, MDFIC, MED21, MGP, MIA, MLF1, MMP12, MMP9, MREG, MRPS35, MSMB, MSMO1, MTA1, MXRA5, MYO6, NBL1, NCOA4, NDFIP1, NINJ2, NNT, NPC2, NPDC1, NR1H2,
NUDT4, NUPR1, OAT, OAZ1, ODAM, OGFOD3, OLFM4, P4HA1, PACSIN2, PAPSS1, PCLAF, PCNA, PCP4, PCYOX1, PDLIM4, PDZK1IP1, PEG10, PEX11A, PGAM1, PHACTR2, PITPNC1, PITX1, PKM, PLAAT4, PLAC8,
PLEKHB1, PLK2, PLOD2, PLPP3, PLXNC1, PNKP, POSTN, POU2AF1, PRKAR2B, PRRX1, PSCA, PUF60, PYROXD1, RAB4A, RANBP1, RARRES1, RBM3, RECQL, RHOBTB3, RNF167, ROCK2, RPRD1A, RRM2, RTN3, SAXO6,
SC5D, SCARA3, SGMS1, SIRT3, SLC26A3, SLC2A5, SLC35A3, SLC38A6, SLC39A4, SLC44A4, SLC5A6, SLC9D1, SMAD7, SOD2, SORBS2, SOSTDC1, SOX11, SOX9, SPCS1, SPP1, SPTSSA, SQLE, STK38L, STUB1, SUB1,
TARBP1, TAX1BP3, TCEAL9, TFRC, TMEM135, TMEM14A, TMEM158, TMEM165, TMT1A, TNC, TNFSF10, TNFSF13, TRAPPC3, TSPO, TUBA4A, UBL3, UQCRFS1, VDR, VTCN1, WASHC4, YIPF5, YME1L1, ZIC1

Down-regulated or lower (244):
ABCG1 ACAT2 ACKR1 ADAP2 ADCY1 ADGRE5 ADGRF5 ADIRF AEBP1 AGTR1 AHNAK AKAP12 ALDH1A2 ALDH5A1 ALOX5AP AOC3 AP2A2 APOD APOLD1 AQP3 ARAP2 AREG ARHGAP29 ATIC AUTS2
C7 CA2 CACNA2D2 CALB1 CAV1 CAV2 CBX1 CD1E CD93 CD99 CDC20 CEACAM6 CFD CHN2 CHRNA3 COCH COL18A1 COQ8A CPT1A CRABP1 CREM CST3 CST7 CX3CR1 CXCL14
CXCL5 CYFIP2 CYP39A1 DAPK1 DAXX DCLK1 DDIT3 DEFB1 DES DIAPH2 DLD DNAJB6 DOCK9 DSG1 DSG3 DUSP7 ECM1 EEF1A2 EGLN3 ENPEP ERG ERP44 ETS2 F13A1 F2RL1
F3 FABP5 FAM107A FGFBP1 FILIP1L FLRT3 FNBP1 GAB2 GNA14 GNAI1 GNAQ GOLGA8H GUCY1A1 HAL HBB HEATR1 HERC5 HMG20B HOMER2 HOMER3 HOPX HOXD1 HOXD3 HPGD HSD17B6
HSPA2 IER5 IFI27 IFI6 IFIT1 IFIT2 IGF1 IGF1R IGF2BP3 IGFBP4 IL1A IPO13 IRF7 IRS1 ISG15 ITGA5 IVL JAG1 JARID2 KBTBD11 KIAA0753 KLK10 KRT1 KRT14 KRT6A
LAMC2 LAMP5 LCP1 LEFTY1 LSM5 LYPD3 LYPLA1 MAL MAOA MAP4K4 MGLL MKNK2 MMD MMP19 MSLN MTCL1 MTF2 MTUS1 MX1 MX2 MYH11 MYRF NBPF10 NCALD NEK3
NFATC3 NINL NOTCH2NLA NOTCH3 NPRL2 NRP1 NT5E NUDT11 NUP85 NVL OAS1 OAS2 OAS3 OASL OPHN1 PCM1 PCTP PDGFC PDGFD PHACTR1 PHIP PI3 PKP1 PLLP PLN
PPP2R2A PRPF4 PTBP2 PTCH1 PTGDS PTHLH PTPN3 PTPN4 RAB8B RAPGEF5 RASSF2 RBM6 RBMS1 RELB RFTN1 RGS5 RHCG RNASE1 RPIA RPL36 RPS4Y1 RPS6KA2 S100P SCD5 SCEL
SCUBE2 SEC61G SERINC5 SERPINB2 SLC16A6 SLC39A8 SLC7A11 SMAD3 SORL1 SPAG9 SPARCL1 SPINK5 SPRR1A SPRR1B SPRR2B SPRR3 STK10 SWAP70 SYT1 TACSTD2 TCF7 TFPI2 THBS4 THSD7A TKTL1
TLE1 TLE4 TLR4 TNFRSF10B TNFRSF21 TP63 TPBG TPP2 TSPAN7 UBA1 UPP1 VAT1 VWF WT1 XPO7 ZBTB16 ZNF395 ZNF532 ZNF721
